Organism: Homo sapiens
Source: Enrichr library L1000 Kinase and GPCR Perturbations
Set type: genes differentially expressed after knockdown, knockout, mutation or overexpression of the named gene
Resource: https://clue.io/

Up-regulated or higher (300):
EVX1, ST8SIA5, KDM4C, EIF4A2, VPS39, GGTLC2, TSHZ2, TOR3A, MINDY2, LILRA2, PYROXD1, PIP5K1C, EIF2AK2, GPATCH3, LOC79999, QTGAL, NECAB3, GRM4, ESR1, ZNF771, RAB6A, LTF, C13ORF41, LILRA1, UBXN1,
BRAF, UFD1, THPO, ZMYM6, TOE1, L2HGDH, BEX3, NUDT3, MTOR, ZNF813, CSDC2, TUBGCP4, GP1BB, ERC2-IT1, TCP11L1, SLC28A3, DNAH2, ZNF484, FAM90A1, WT1-AS, NRXN3, RNF170, MAPK4, EMILIN2, CLK3,
MRPL28, COQ9, CCDC70, RAB27A, INPP4A, RUFY2, LTA, HUNK, OR2H2, STEEP1, AOC4P, SLC12A4, REX1BD, NEUROD2, THNSL1, POM121, CACNA1I, RPS6KA5, ZNF500, GPATCH4, MIR622, CD300A, NR2F1, SLC1A3, SIRT5,
TNFSF11, WNT7A, RANBP2, LTB4R2, MED14, GALNT8, FLAD1, MRM2, UGGT2, PIDD1, TSR3, SDK2, HIPK2, NGLY1, TIAM1, SUPT7L, SRRM2, NUP160, MATK, LY6G5C, KLF3, MAP3K13, RBM39, PTGS2, BCAN,
UBE2O, SAMD14, RABEP1, NECTIN1, OGFOD1, SLC25A12, CCIN, HOXA3, IL5RA, EXOC2, VPS28, PLAC4, ATAD5, SEMA7A, ELMO1, MYBPC3, AGAP2, UBXN4, ARSD, ELOVL5, LOC100134713, ATXN10, TK2, EPN1, CPSF4,
CDK17, YIPF5, ALAD, WDR19, GRHPR, PGR, MAP4K3, ADGRD2, EVI5, RIDA, TIMM50, EXOSC4, NOP16, IFNA17, TNS4, CCZ1B, EIF2B4, TNXB, ARMCX4, SNAP25, CACNA1B, KCNIP2, GRK1, AMOT, MOGS,
UBE4B, CCDC69, CD46, ZCCHC8, MBL1P, UCP1, TAF1, PIGL, CYP2A13, DBH, FCN2, KNOP1, LOC100130354, SNTB2, UBA5, SUCLG2, DNM1, PRMT7, CFAP410, TRMT1L, LMAN1L, TXLNG, WDR76, GPR162, CNPY4,
VGF, LOC100506571, UGT2B4, GFRA3, KCNJ14, NFKBIL1, RCE1, KCNQ4, PRR14, ALDOAP2, NTRK2, DCUN1D2, TULP1, GRM8, SNAPC3, MEF2D, TBX2, SLC6A11, FBXW4P1, ZNF175, GRM5, FBXL6, ITGBL1, MTX2, LTBP1,
RBM22, ANKMY1, MYL7, PISD, H1-1, ARMC1, SNCA, POU6F1, SNHG20, AMH, MRPL40, INS, RGS10, CRYGC, SMUG1, TAF9B, CLDN9, SLC1A6, ADIPOR1, PSMD5, OR3A3, PTK7, UTP25, SIL1, PRKCG,
TNR, SLC66A1, MRPS12, ETV6, AKAP4, MPPED1, GNAI1, MTSS2, TAF5L, RSRP1, CEMP1, HCG26, ZNF205, PDCD6, QPCTL, TOMM40, CUL4A, ZMIZ1, TEX11, POLH, RAI1, ATXN2, SCFD1, KAT8, TXNDC15,
HCG4, OTUD4, H4C2, INTS7, H2AC4, NEK1, SIKE1, SLC9A2, HOXD1, MGAT1, N4BP1, ZNF613, TPPP, MAP2K5, EDN2, CDH15, IBA57, IL3RA, FBXL8, CNTRL, MRPL16, TASL, PPARA, DRD1, SPTLC3,
LINC00342, TNFSF15, SNX29, TCF3, TESPA1, CPSF1, INPP4B, GOLGA4, TSPOAP1, TTLL3, LINC01565, TTC38, ELAVL3, NME8, DTNB, PDE6B, HS2ST1, PANX1, RTF1, EMX1, C10orf95, TCOF1, UCP3, PCNP, CEACAM4

Down-regulated or lower (300):
PANK4, PTH1R, KRT34, MAP3K9, FAAP100, STUB1, PTK6, AAR2, PPIB, MFHAS1, RNF32, NLE1, COL1A1, MPL, PDE12, ATAT1, MED8, SETBP1, HRC, CADPS, STK25, LY6G6E, SCN10A, TINF2, PSMC4,
RNF4, STRN, DNAJC11, SLC5A5, NUP98, NSD3, DHX30, CAPN10, TMBIM4, TCERG1, FASTK, SLCO5A1, SEMA4F, RPL37, NCAPG2, CEND1, VWA1, DUSP8, ZNF8, TEF, RAN, PKP3, WNT11, CAPZB, CEP170B,
TJP1, ULK4, NSUN7, BAIAP2L2, HCRT, DHX15, GJB3, NPPB, DLGAP4, MAPK13, FOXL2, SMAD6, IDI2-AS1, EPPK1, ACKR5, CTSD, RPS3, FAM184A, AQP2, PIP5K1A, RBMY2FP, ZNF550, HNRNPA3P1, AGTR2, HUS1,
REEP4, FOXRED2, SP2, GFOD3P, CPS1-IT1, LDHAL6B, ACTMAP, CERNA1, DTX2P1-UPK3BP1-PMS2P11, OR2B6, IRF3, PHF1, OR10C1, RPL19, CCDC82, PPP2R1A, SYDE1, NSUN5, S100A10, SENP3, PSME1, TAF4B, GLYR1, LCAT, GABRR2,
CASKIN2, CRCT1, KPNA3, SLC7A4, SUPT20H, LBR, FUT6, VWA7, HPSE2, LOC339290, RIPOR1, FAM13C, ELOVL1, TTI2, RAPSN, FOXO3, TFE3, P3H1, MAGEA5P, ARSB, ANKHD1, PSD4, IKBKG, DLGAP1, MRPL44,
PLEKHH3, FBXL4, TMPO, PRDM2, BBS9, KLHL4, PES1, RBM19, IGHV5-78, TBC1D5, CSTF1, IFNA8, GPKOW, TMEM248, TGFBR1, CASR, ATF7, DNAJA4, TEX12, AP2B1, PCBP1, RPN1, ACTA2, MRPL39, FUT4,
TMEM254, TLL2, COX8A, URM1, PJA1, FAM86C1P, ADAM2, ARFGAP1, HCFC1, ANAPC13, KPNA4, CLUH, UTP18, CHRNB3, RBBP4, HMGB1, MAP3K14, DGKE, PDS5A, LAMP2, PPIA, MALL, WTAP, AP5Z1, TXNL4B,
RPS12, SMG7-AS1, PITX1, RCAN3, CA14, LMAN2, SYNPO2L, DNAJC6, MORC1, DENND2A, FAF1, RPS4Y1, SLC25A42, RIF1, CENPA, RNF24, RPL6, SLC13A4, PHLDA2, ZFAND3, CGREF1, ZNF549, KCTD9, PDS5B, HIC1,
GDF15, RBM4B, NEDD8, KRT75, ASL, ELAVL2, SRRM1, CDC25A, SEMA4G, GTF3C2, MBD1, PMF1, ADAMTS9, SACK1E, CSE1L, SGSH, ARHGAP1, TMPRSS5, EPCAM, CPN2, HNRNPH1, SLC29A3, SEL1L, DLC1, OR7E87P,
ZNF783, GGT1, GLRA1, IST1, HNRNPA1, ARHGEF5, GTF2E2, NUDT7, ADSL, TRIM48, SLC30A5, SCN7A, BLK, ANKS1B, IL1RN, POLR3B, TGM3, HERC6, VENTXP1, NSA2, NKX2-2, DRD3, TUBB2A, GALC, TIAL1,
SZRD1, ZNF407, PDE1A, TOLLIP, NXPE3, OR7A5, AKIRIN2-AS1, THEM6, SMYD5, ZZEF1, SPHK2, CYLC1, GJA9, PPP1R3A, SNRNP40, SCTR, GPN1, PAPOLG, JPT2, IMPA2, UCKL1, MKI67, RRAS2, ZNF749, RPL3L,
RFPL3S, DRC4, MED28, PREX2, NCAM2, MAP4K2, ABCD2, SLC25A31, GJC2, EDC4, RHBDD3, KLK8, IGFBP6, RNF122, PDGFRB, PFN1, IFNA2, HIGD1B, POLR2L, CARHSP1, SCN1A, ZNF814, KLK7, ABHD17A, STAMBPL1

Gene list: OXER1 knockdown 96h HEPG2
